Organism: Homo sapiens
Source: Harmonizome dataset CM4AI KOLF21J CRISPRi Gene Perturbation Atlas
Set type: gene perturbation
Association: gene-gene perturbation associations by differential expression of gene A following perturbation of gene B
Measurement: gene expression by RNA-seq

Increased expression (196):
CDX1, SCN2B, RSPH6A, CD209, AKR1C2, ZNF662, TMEM151A, SERPINE3, CASP4, ROBO4, WDR87, SLC6A1, ACTL8, FPR1, ZNF99, P2RY2, HNF4A, LILRA6, CSRP3, DNAJC5B, GRXCR2, GJA10, CSTL1, SERPINA11, GNG13,
TMEM121, NPIPA7, NPIPA8, MUC20, NAA11, TAS2R19, PCDH8, ADAMTSL2, OTUD6A, PAX8, SIGLEC7, SCNN1G, ADH1B, OPRL1, SSTR5, DIRAS2, FLI1, ACOT12, TEX53, TMEM271, POGLUT3, PLPP2, SQOR, DEFB108B, ST6GALNAC1,
TYROBP, EPCIP, CBLIF, CABCOCO1, H2BC3, LITAFD, CFAP97D2, H3C13, AKAIN1, LY6L, SEPTIN12, CCDC197, H2BW2, VN1R1, SPEM1, PLN, RNF113B, SH3TC2, OR2AT4, NR1I3, CD79A, HPR, GAPDHS, CHRD, MYOC,
GDF6, NPIPB8, TAF9B, ASB2, FOXC2, C11orf71, ABCA9, KL, SDR16C5, LTB, MTNR1B, HMX3, CPA2, CYP26B1, ZP2, CPO, C20orf144, SCGB1A1, ECM1, ZC3H11D, GPR61, MAPK15, ALOX15B, STMND1, MST1,
POTEF, GPR62, LRRC74A, DUSP26, ITGBL1, SLC6A13, KCNF1, CLEC4G, NOX1, GABRR3, DRD2, KRT222, CLDND2, CRYBB3, CST7, CSDC2, AMIGO1, ZNF703, FNDC5, CCDC154, CTSS, WNK4, C17orf78, GPR179, GPRC6A,
MEPE, IRX4, PRSS21, TPRX1, GCSAML, C10orf105, CCDC83, SLC17A6, CLCF1, OR6J1, LY6G6C, BCL2A1, HSD17B10, SMIM22, APOL6, SERPINB3, BHMT, CD8A, GALNT15, SLC34A2, INSL6, ESPNL, PCDHAC1, KCTD4, ANGPTL3,
AHSG, MMP12, HJURP, MTPAP, FPR3, SMIM47, CSPG4, CHCHD1, GOLGA3, MAPRE2, MROH6, CCT6A, DMD, RALB, PEX26, SF3A3, USP16, PNLIPRP1, ARL4D, PDHX, ZNF737, SCP2, EPHB1, RRM1, PTGIR,
KIF1A, ARHGEF28, ACTB, IQCB1, DESI2, SLCO3A1, THAP10, GTF3C5, PMP22, SPESP1, CFAP58, TRPM6, VWC2, USP3, GPR34, DNAL1, PCDH18, C1orf174, USH1C, CAMK4, RELCH

Decreased expression (85):
RCSD1, SLC44A4, ATM, CCDC63, ID1, OR2A5, NR1I2, PODNL1, CCDC120, FAM110D, PRSS22, KLHL34, ABCC9, ASB14, WNT3A, NXPH3, AKAP14, ABCG4, PROKR2, SLC5A9, ELK3, LEFTY1, MEIKIN, SMCO2, CRACR2A,
ADAM8, CAGE1, BAHCC1, C11orf87, ITGB7, NT5C1B, PRTN3, PEAK3, NAPEPLD, TAFA3, ZNF611, CERS3, CADM3, SLC28A1, CLHC1, BCAS1, UNC93A, ALDH1L1, H4C1, CPLANE2, MGAM, MFF, SCML2, ANKRD9, ZNF343,
NCF2, ANKFN1, PPP3CA, LARP4B, MCUB, TBC1D5, ZNF879, SF1, CYP1B1, FBXL5, GPC3, CACNG5, AP1G2, TCP11L1, MRPL1, CDK3, REPIN1, DRC10, GNRH1, LITAF, GJB7, ZRANB1, STRADA, TGFB3, C17orf100,
COX7A1, HEPHL1, FAM162B, SLC9A1, SMAD5, TOR2A, CHD8, SLC19A3, ARPIN, PRDM4

Set: TMEM208
transmembrane protein 208.  (NCBI Entrez Gene Database, 29100)
